LJP005 MDAMB231 3H-radicicol-0.04
Homo sapiens, Enrichr library LINCS L1000 Chem Pert

Set type: genes differentially expressed after treatment with a drug or compound
Resource: https://clue.io/

Up-regulated or higher (38):
- TIMP3 (TIMP metallopeptidase inhibitor 3)
- HSPA8 (heat shock protein family A (Hsp70) member 8)
- GLUL (glutamate-ammonia ligase)
- COL1A2 (collagen type I alpha 2 chain)
- DCN (decorin)
- COL1A1 (collagen type I alpha 1 chain)
- C3 (complement C3)
- DNAJB1 (DnaJ heat shock protein family (Hsp40) member B1)
- CCL2 (C-C motif chemokine ligand 2)
- PAN2 (poly(A) specific ribonuclease subunit PAN2)
- PEG3 (paternally expressed 3)
- APOE (apolipoprotein E)
- POSTN (periostin)
- MYO6 (myosin VI)
- WFDC2 (WAP four-disulfide core domain 2)
- HSPH1 (heat shock protein family H (Hsp110) member 1)
- COL3A1 (collagen type III alpha 1 chain)
- MGP (matrix Gla protein)
- F3 (coagulation factor III, tissue factor)
- MUC16 (mucin 16, cell surface associated)
- FAS (Fas cell surface death receptor)
- SERPINF1 (serpin family F member 1)
- DDX3Y (DEAD-box helicase 3 Y-linked)
- MB (myoglobin)
- HSPA1A (heat shock protein family A (Hsp70) member 1A)
- RGS1 (regulator of G protein signaling 1)
- PHGDH (phosphoglycerate dehydrogenase)
- CTSH (cathepsin H)
- GJA1 (gap junction protein alpha 1)
- ATP1A2 (ATPase Na+/K+ transporting subunit alpha 2)
- BAG3 (BAG cochaperone 3)
- HBB (hemoglobin subunit beta)
- ALOX5AP (arachidonate 5-lipoxygenase activating protein)
- ZFP36L1 (ZFP36 like 1 zinc finger CCCH-type)
- HSPA6 (heat shock protein family A (Hsp70) member 6)
- PTGS1 (prostaglandin-endoperoxide synthase 1)
- BST2 (bone marrow stromal cell antigen 2)
- CAB39 (calcium binding protein 39)

Down-regulated or lower (32):
- BMP2 (bone morphogenetic protein 2)
- CADM1 (cell adhesion molecule 1)
- CPVL (carboxypeptidase vitellogenic like)
- CREB1 (cAMP responsive element binding protein 1)
- EPHA3 (EPH receptor A3)
- EREG (epiregulin)
- F2RL1 (F2R like trypsin receptor 1)
- FOXC1 (forkhead box C1)
- FST (follistatin)
- GAGE3
- GNAI1 (G protein subunit alpha i1)
- HOXA10 (homeobox A10)
- IGLL1 (immunoglobulin lambda like polypeptide 1)
- IL13RA2 (interleukin 13 receptor subunit alpha 2)
- MAGEA12 (MAGE family member A12)
- MAGEA3 (MAGE family member A3)
- MAGEA6 (MAGE family member A6)
- MAP7 (microtubule associated protein 7)
- MET (MET proto-oncogene, receptor tyrosine kinase)
- MMP1 (matrix metallopeptidase 1)
- NUSAP1 (nucleolar and spindle associated protein 1)
- PCSK1 (proprotein convertase subtilisin/kexin type 1)
- PERP (p53 apoptosis effector related to PMP22)
- PLCB4 (phospholipase C beta 4)
- RND3 (Rho family GTPase 3)
- S100A7 (S100 calcium binding protein A7)
- S100A8 (S100 calcium binding protein A8)
- S100A9 (S100 calcium binding protein A9)
- SATB1 (SATB homeobox 1)
- SLC38A2 (solute carrier family 38 member 2)
- SRSF6 (serine and arginine rich splicing factor 6)
- ZFP36L2 (ZFP36 like 2 zinc finger CCCH-type)
